# Splenic Red Pulp Lcmv GSE87561 1

Organism: Mus musculus
Source: Enrichr library RNAseq Automatic GEO Signatures Mouse
Set type: genes differentially expressed between conditions of a GEO RNA-seq study

Up-regulated or higher (250):
Rad51c Gps1 Idnk Emb Cyc1 Lcn4 Rock1 Orc5 Trim27 Nat8f4 Cfdp1 Ginm1 Ppcs Xtbd1 Yme1l1 Gm12435 Srbd1 Zfp266 Galm Ufd1 Gnai3 Elp2 Aven Zfp930 Tfb1m
Prmt5 Dpp9 Lzic Rbm28 Tmem167b Star Dnaaf4 Zfp644 Celsr1 Zfp985 Lat Cbx8 Pgam5 Trac Thumpd1 Senp6 Sugt1 Cnbp Aggf1 Phtf1 Dcun1d1 Dctn6 Gabpb1 Lsg1 Mmadhc
Gm17067 Tmem209 Gemin5 Nol11 Smn1 Agrn Sh3kbp1 Sugp1 Igtp Galnt2 Pgs1 Cep57 Reck Chchd3 Erap1 Hypk Sinhcaf Plod2 Leprotl1 Gm2026 Rars1 Ifi206 Tbrg1 Caap1 Mtap
Lrrc20 Ints5 Psme3ip1 Bak1 Mcoln2 Mfng Angel2 Slc25a32 Ercc1 Lzts3 Lancl1 Fkbp3 Skap1 Tomm40l Hp1bp3 Pdhb Zfp324 Cops8 Dnaja2 Zglp1 Inpp1 Mars1 Zfp672 Aamdc Med19
F8a Mrpl19 Uba6 Timm17a Gm28043 Entpd5 Pmpcb Arcn1 Gm7803 Ehd3 Dtd1 Zmynd10 Ercc6l2 Tpp2 Alkbh5 Ndufs1 Coq6 Gimap9 Cnn2 Cops7a Amz2 Serac1 Dhrs7 Trp53rkb Fam174b
Ly9 Dynlt4 Rer1 Rph3al Hsd11b1 Ccar2 Topors AI413582 Arhgap15 Hacl1 Nxt1 Jaml Lemd3 Acot6 Tnfsf8 Ppp2r3c Prkaa1 3110040N11Rik Cd164 Ubac2 BC094916 Utp14a Pbld2 Gimap5 Exosc10
Tgfbr3l Zfp961 Cst7 Zkscan6 Emg1 Kctd7 Tspan5 Ubash3a Rps23rg1 Traf3ip3 Spice1 Nat10 Zfp830 Tmtc4 Gm7964 Scfd1 H2bc21 Usp18 Commd2 Tmem9b Trav14-1 Pgap3 Zbtb25 Bcap29 Prpf31
G3bp2 Slc35f2 Stk40 Inpp5b Anapc11 Dad1 Slc2a1 Gm20604 Trim39 Trav21-dv12 Bag2 Fbxo25 Eif3d Tasor Qtgal Eif2s1 Prdx3 Akr1b1 Pigs Ppif Mcts2 Fkrp Gm10233 Nmnat2 Afg2a
Ncoa5 Ube2i Cklf Fbxl4 Gm12106 Wdr37 Mapda Rab37 Trmt5 Bysl Usf2 Dnajc17 Pik3c3 Taf1 Tprkb Synrg Gpr183 Asb3 Rab3gap2 Sit1 Sumo1 Erc1 Rpe Ap5m1 Impdh1
Nif3l1 Pcbp3 Lrrc61 Pramel12 Slc39a4 Ptpn7 Psmg1 Sike1 Cnot8 Slc37a1 Xylt2 Mrps35 Exosc3 C2cd2l Luzp1 Kat14 Trappc4 Pole4 Pla2g6 Oasl1 Hic1 Tiprl Polr2m Mea1 Cnot2

Down-regulated or lower (250):
6430548M08Rik, Abhd12, Ace, Acer3, Adam22, Adamdec1, Adgre1, Adgre4, Adrb1, Agap1, AI607873, Aif1, Alox5ap, Ank2, Aph1c, Apoe, App, Arvcf, Asah1, Asb2, Asic1, Atp13a2, Atp1a3, Atp6v0c, Axl,
B4galt4, Bcl2a1a, C130050O18Rik, C1qa, C1qb, C1qc, C3, Cadm1, Ccdc88a, Ccl6, Cd300a, Cd300e, Cd300ld, Cd300lf, Cd302, Cd33, Cd38, Cd68, Cd81, Cd86, Cdk14, Cebpb, Cfp, Clec4a1, Clec4a2,
Clec4n, Clec7a, Col14a1, Cpq, Creg1, Csf1r, Csf2ra, Csf2rb, Csf2rb2, Csf3r, Cst3, Ctsb, Ctsh, Cybb, Cyp4f18, Cystm1, Dgkg, Dmxl2, Dnase1l3, Dock4, Dock7, Dusp16, Ebi3, Eif4ebp1, Emilin2,
Epor, F13a1, Fcer1g, Fcgrt, Fer, Fes, Fgr, Fn1, Fpr1, Fpr2, Ftl1, Ftl1-ps1, Gan, Gcnt2, Gdpd1, Gfra2, Gm15931, Gm2a, Gm5150, Gnaq, Gngt2, Gns, Gorasp1, Gpr137b, Gpr141,
Gpr34, Grk3, Grn, H2-DMb1, H2ac25, Hacd4, Hck, Hfe, Hlx, Hmox1, Hpgd, Hpgds, I830077J02Rik, Idh1, Ifi204, Ifitm2, Ifitm3, Igf1, Igsf6, Iigp1c, Il18, Il18bp, Irf5, Itgad, Itm2b,
Itsn1, Jup, Kcnj10, Kctd12, Klra2, Klri2, Krt80, Lgmn, Lilra5, Lima1, Lpl, Lrp1, Lst1, Lyn, Lyz2, Maf, Mafb, Man2b1, Marcks, Metrnl, Mgst1, Mpeg1, Mrc1, Ms4a6c, Ms4a7,
Msr1, Psap, Mtus1, Naip5, Naip6, Nav1, Ncf2, Nfam1, Npl, Ear2, Nuak2, Nxpe4, Oaf, Ogfrl1, P2ry13, Paqr9, Phactr2, Pid1, Pilrb1, Pilrb2, Pira2, Pirb, Pla2g15, Plbd1, Plcl1,
Pld4, Plpp1, Plpp3, Plxna1, Plxnb2, Tep1, Ptgs1, Ptpro, Pygl, Rab3il1, Rgl1, Rgs2, Rims3, Rin2, Rassf4, RP24-176A1.3, Sat1, Sdc3, Sema6a, Sema6d, Spic, Sh2d1b1, Siglece, Sirpa, Sirpb1a, Sirpb1b,
Sirpb1c, Sirpd, Slc11a1, Slc1a3, Slc2a6, Slc40a1, Slc48a1, Slc7a8, Slco2b1, Smagp, Snta1, Sort1, Spi1, Stom, Sult1a1, Tbc1d8, Tbxas1, Tcf7l2, Tgfbi, Themis2, Tifa, Tifab, Tlr13, Tlr3, Tlr4,
Tlr8, Tmem106a, Tmem170b, Tmem26, Tmem273, Tmem86a, Tnfrsf11a, Tnfrsf21, Trem3, Treml6, Trf, Trim47, Trpm2, Tspan15, Tspan4, Tyrobp, Unc93b1, Vav2, Vcam1, Wdfy3, Wfdc17, Zfhx3, Zfp703, Zfp971

Study: GSE87561
